Organism: Homo sapiens
Source: Harmonizome dataset Sci-Plex Drug Perturbation Signatures
Set type: drug perturbation
Association: gene-drug perturbation associations by differential expression of gene following drug perturbation
Measurement: gene expression by RNA-seq

Increased expression (500):
GAPDH, ALDH3A1, FTL, SCD, KRT18, MYO1E, MED13L, CYP24A1, PBX1, MAP7, LIMCH1, TRIO, RPLP1, HSP90B1, PDE7B, SLC7A5, HECTD1, PFKP, WNK1, CELF1, EXT1, PRAG1, PRKCA, EFNA5, MLLT3,
PDS5A, ENAH, ENO1, MPG, CKAP5, NRCAM, USP34, FLNA, POLR2L, ABTB3, RDX, FMNL2, AKR1C3, CUEDC1, SEL1L, TEAD1, PMEPA1, EVA1C, HSP90AA1, DNAJC1, ALDH1A1, MACF1, KRT7, SMAD3, BAZ2B,
TRIM28, MAP4, SREBF2, MKI67, VPS72, GABRB3, RPL30, CCND1, CYRIB, LAMP2, MYL6, NT5C2, RNASEH1, ARID4B, TAF3, SELENOI, PRR12, ATF7IP, AGR2, NEDD4L, SMC4, AAK1, CAMSAP2, AUTS2, KRT8,
EPB41L1, METTL8, GLG1, RBFOX3, NDC1, RPL23A, UGGT1, ACBD6, RERE, FAM168A, PRPF40A, VPS13B, ANXA2, GTSE1, RPS29, ZNF609, MAP3K20, PBX3, LYN, PACS1, NME1, RIN2, PDLIM5, DHX9, MAML2,
NQO1, YWHAB, VDAC2, COL4A2, P4HA1, ZRANB3, ZCCHC10, TPI1, MEGF9, FBXO11, SNRPG, ANLN, FADS2, BCAR3, TUBB, SLC39A10, BABAM2, ZNF280D, GCN1, ARHGAP18, NUP205, RBM15, P3H2, FRK, TRAM1,
DSPP, PSME4, PDE4D, DENND5B, S100A6, HADHA, KRT19, SNRPD2, DHRS3, RAB11FIP1, CPPED1, PON3, DNM1, BLTP3B, PRSS23, LARP4B, ABCC2, AHI1, IWS1, AKR1B10, CELSR1, ATXN2, CEMIP2, CPSF3, PTBP2,
WWC3, XPO4, MIDEAS, PTEN, GSE1, HJURP, PUM3, MAGI3, ALCAM, PLEKHB2, EPB41L2, ZNF292, RFX3, MLPH, PLEKHA5, TFF1, SLC31A1, CDC37, S100PBP, GNPDA1, PTMS, NUSAP1, BCL2L1, HIPK2, ANXA1,
KIF21A, ARHGAP21, TNKS2, TPM3, UIMC1, CMIP, ARHGAP11B, TPT1, AMOTL1, MRTFB, NUDC, NCOR2, WDR27, SLC7A7, CTNNA1, PHGDH, H3-3B, ABI1, CAMKK2, KHSRP, SEC62, COPA, ITM2B, KYNU, IRF3,
AKAP13, PPP2R2D, SOCS4, LGR4, KPNB1, TGFBRAP1, LARGE1, COX5B, AKAP9, DIS3L, NEO1, SOX12, MLXIP, BAZ2A, NDC80, CDK6, SNRPB, HSP90AB1, TBC1D5, SMARCE1, ETHE1, MCM8, CCT3, RASA2, VPS35,
P4HB, ACO1, SPAST, ADPGK, TMPO, PIK3C2A, EBF1, DLGAP3, CUL3, PPP6R3, BPTF, DENND1B, CCND3, ZNF618, PTGES2, CALR, MGME1, REXO2, TAGLN2, GABPB1, NR2F2, PPP4R3B, FANCA, TMEM97, PNKP,
GPBP1L1, TBCB, BCAP31, DDX46, CDC42, KDM1A, ABCF2, EXOC4, PARG, LAPTM4B, MGST1, HORMAD1, ZC3H4, IARS2, COX15, DUS2, MLLT10, CAP1, SNRPD3, CCT4, CREBBP, FZR1, CHD1, MARCHF4, GPATCH2,
RPS6KC1, RPL7, IER3, G3BP1, DENR, RPL23, AURKB, SSR4, NHS, LRRFIP1, USP13, SFRP1, UBE3C, EEF1B2, TFCP2, AURKA, KIFC3, FAM91A1, VARS1, CABIN1, N4BP1, KIF18A, RPL28, PPIB, MKKS,
DIAPH3, NAP1L4, DOCK4, SOD1, ZNF148, RPL27, CYBA, ARPC5L, USP8, RBM3, PHPT1, RNF10, PSMA1, TCAF1, TRA2B, TAMM41, FBXL5, SMOX, NOC2L, ALDH3B1, PIP4K2A, AKR1A1, SIL1, KIF20B, ZFP36L1,
CMTM6, FRA10AC1, RBMS1, SPTLC2, NOP58, SP3, FDPS, WAPL, MAP3K1, CD2AP, TRIR, IGSF11, DHTKD1, UQCRFS1, ATP13A3, KANTR, SLC2A1, PPP3CC, SRPK2, ASAP1, RNASE3, CDK13, SEPTIN9, ANO6, ZSWIM5,
RPS20, SECISBP2, DENND4C, RPL7A, MTCL2, MEGF8, ASPSCR1, NDUFB1, PRDX4, SCAI, PHKB, DDX17, UBB, NDUFS8, CRY1, MAP1B, TFRC, SLC35D4, CAMKMT, YIPF4, CD81, TMSB10, SIPA1L1, SOX4, CMSS1,
PTK2, MTDH, RPL29, TMEM63A, CPNE8, CNTLN, FBXO17, NAV1, LIN52, CHD8, S100A10, FOXK2, CTDSPL, RPL10A, RPL37A, GPR137, GXYLT1, SMARCA4, ASH1L, UBE2G1, RNPEP, CARMIL1, TIMD4, IMPDH1, PPP2R5E,
SMAD5, MTPN, CNPY3, LARS1, TMEM41B, JMJD1C, CEP57, G6PC3, RBBP7, RPL37, BORCS5, WSB1, WAC, SEMA3C, SNRNP200, UQCC1, TMEM219, PSAT1, MED12, RPS26, SSR2, GPATCH8, TNPO3, FBXL4, MYO1B,
DLAT, PTPRJ, CLPX, KRR1, DNM2, RABAC1, EIPR1, TMEM256, ATAD1, STIP1, SIAH1, PDE1C, C1RL, RPS15, ERBB2, PTP4A1, ARPC2, EPHB2, TTC21B, WARS1, DHCR7, RXRA, TUBG1, IER5L, DHX37,
SPC24, EPRS1, PSMA2, MSRB3, PRELID2, GDPD5, PIF1, CREB1, HMBOX1, FKBP4, MIS18BP1, PMS1, TRAPPC9, AGTPBP1, CTSB, SRSF3, APLP2, DNAAF5, IGFBP4, PTPRN2, ATP11C, SULT2B1, CCDC88C, PPP1R14B, PDCD11,
TANGO6, ADCY9, NFIB, PROC, DST, NTN4, ELK4, PAIP1, TMOD3, INO80E, MACO1, NSD3, PKN2, VOPP1, CLASP2, CLMN, DPYD, KIF11, MANBA, MGAT5, AP3B1, ZBTB38, VGLL4, LSM12, TRIM9

Decreased expression (500):
ARHGAP26, ERC2, PAPPA, FNDC3B, NRG1, SPTBN1, PTGR1, ASPH, LPP, ABCC3, CACNA1D, LRMDA, HIP1, CNTN1, TBC1D8, AKT3, KIF13B, FN1, MUC5AC, EZR, GPCPD1, TAF15, NSMCE2, NFAT5, PTPN12,
CUX1, POLR2A, ZBTB20, KANSL1, BMPR1A, R3HDM2, CAMK2D, MUC5B, ZCCHC7, TCF7L2, RBM39, HNRNPC, SQSTM1, UBR5, UBE2E2, RBM6, TAOK1, CKAP4, SIPA1L3, FHIT, AGFG1, MYO10, CYB5B, FAF1, RORA,
PDE8A, R3HDM1, DCBLD2, PALLD, ANK3, SMYD3, ZFP36L2, TKT, KLHL5, OPHN1, SMG6, PTP4A2, CLASP1, EPS8, PLEC, LMNA, KAT6B, SOS2, RAB11FIP3, PSEN1, RPN2, LAMB1, KRT81, UBE2R2, MKLN1,
TCF12, KLF5, UBTF, SERINC5, ZNF518A, MYH9, ARIH1, NCOA3, TASOR2, SUPT16H, BRCA1, JUP, ATP2A2, MYO1D, MACROD2, IRS2, MYADM, VEZT, SREBF1, GPX2, PATJ, FOSL1, DOCK1, VPS54, N4BP2L2,
MAP3K14, SLC41A2, XRN1, PTPRA, EXOC6B, MDM2, PKP4, DCP1A, CLIP2, FGA, TM9SF3, NEDD4, CLPTM1, SPG11, DNAAF9, TMEM164, TAOK3, TNFRSF10B, NF1, RAI14, FRMD3, SPAG9, PLPP1, TNPO1, AOPEP,
ARID1B, FBXL20, FNDC3A, SLC38A1, MYCBP2, EMC3, TXNRD1, RPL19, NHSL1, CLTC, USP32, ATAD2B, SF3B1, YWHAQ, FNBP1L, REEP3, THSD4, FOXP1, RAB1A, MED13, RABGAP1, NUP88, GOLGA4, BLVRB, RHOBTB1,
SLC25A43, FGG, GOLGB1, FAM222B, PDXDC1, AHCTF1, DDHD1, DAPK1, CCDC57, HIF1A, ARL15, MAPKAP1, WASHC4, SLC16A5, HSPD1, TLK2, ANP32A, NR3C1, TMED10, TCERG1, PPP1R13B, KRIT1, YAF2, TMTC2, PARD3B,
TMEM245, ARRB1, PPM1H, ELOF1, SPIDR, SLTM, ACYP2, ARHGEF28, FCGBP, GALM, RALGAPA1, TTC28, ACTR2, BFAR, ARHGAP5, NIPSNAP2, PPP1R12B, GLIS3, ATP6V0A1, SLC38A2, NINL, HACD2, TMEM120B, ACBD3, POLR1A,
RAP1GAP2, IARS1, DNMT3A, HIBCH, PARP4, LPGAT1, OLA1, LONP2, PFN1, PDPR, RNF213, APP, HERC4, NR6A1, EHBP1, AVPI1, CCNYL1, SHLD1, CPEB4, ELF2, AATF, DIAPH2, STX8, ST8SIA4, ZFR,
APPL2, CYSTM1, ATOSA, LMBR1, VMP1, IGSF1, ABCC1, OSGIN2, TFG, NFATC3, PSMD5, SETD3, MAPK1IP1L, KPNA4, AGAP1, EGLN1, GDF15, IDE, TPM4, HDAC8, PTER, GALNT15, ZBTB4, TPM1, NBEAL1,
ANKIB1, PCNX2, ATXN3, ARFGEF2, EML4, FDFT1, USO1, PHACTR4, LBR, CLSTN1, UTP6, RNF149, FAT1, PRKD3, NBR1, FAM161A, BCAS3, PM20D1, LDLR, MAP3K21, EPHX1, TNFRSF1A, ZNF33A, TRAPPC10, NFX1,
COXFA4, EZH2, LAMA5, NEDD9, KMT2C, EIF3A, ACOT7, SLC33A1, CNTNAP3, ANKS1A, NR1D2, LLGL2, SERBP1, TLK1, DIP2B, SERPINE1, GRID1, SPATS2, PRPF8, RPS19, PSMC4, VCL, GTF2IRD1, NRDC, LIN28B,
GGNBP2, TGOLN2, PSMD1, CBFB, ACOX1, HDLBP, SYNGR2, HNRNPLL, RIOK3, HSF1, HM13, RNF13, CXCL5, AKR1C1, IREB2, CCAR1, MFF, LHFPL2, ARFGEF1, CFH, KIF3A, PSMB7, CXXC1, MAP4K3, FLVCR1,
SLC44A1, WWP1, RPS4X, DCUN1D4, YME1L1, TGFBR2, TMEM117, SERINC3, SLC2A13, GNPAT, PGK1, CLNS1A, GAREM1, ZNF277, NIPBL, ZC3H13, PHF21A, MBTPS2, TRAF3, WIPI2, ZNF592, TRPM7, PPP6R1, PBRM1, PREPL,
RB1, ABCC4, RHOBTB3, RPL5, ST13, ABHD2, VSIG10, P3H4, TP63, CUL1, ELF3, TANK, CTSD, EEF2, LUC7L, TBL1X, RHBDD3, CHD9, PPA2, CCDC91, PCNX1, CHN1, TANC2, MON2, GCLC,
RPS6, GSTO1, GPRC5A, PABPC1, PLD3, XRRA1, XPO7, AK1, BRWD1, TAPBP, WWTR1, SPNS1, MRTFA, TJP1, CNOT4, TTC39B, CACNA2D1, SLC2A3, YTHDF3, FAM177A1, AVL9, SPRED2, ANAPC7, GSK3B, CRLS1,
CADPS2, ARF4, DDX56, TNRC18, SETD5, PITPNC1, POU2F1, DNAJC2, KMT2E, DIP2C, ITGA3, CCDC14, PDCD4, TOM1L1, CPAP, RCC1L, VKORC1, EVL, H4C3, CASP8AP2, USP7, DPY19L1, CLASRP, CHML, LRPPRC,
MACROH2A1, MLEC, KIAA1958, SMURF2, CDCA5, LNPEP, ACTN4, WRN, ARL6IP5, CPSF1, CREB3L2, PRRC2C, UBE2I, PAPOLA, CENPP, PRKCI, SSH2, SPPL3, COPB1, FILIP1, RSF1, STX5, TP53BP1, SNX5, PLOD2,
ZNF254, RASAL2, GSPT1, MAGI2, SUPT4H1, PCMTD1, STYXL1, ENSA, NT5C3A, TAF2, DGCR2, ABL2, PHLPP1, HDGF, RABEP1, SAE1, BCL9L, UBE2B, FGB, GLYR1, LSG1, ORAI2, RARB, RBM47, TRPC1,
BAIAP2L1, RFWD3, HYCC2, TTC19, GCNT2, ITGA6, ADAR, BRD10, PLEKHH2, PFKFB3, PRKAA2, ZNF367, ARHGEF2, THRAP3, WIPF1, KLHL42, CDC27, AFDN, RARS1, LSM14A, SUMF1, HERC1, UBE2V2, MIA3, PARD3

Set: A549_Lomustine_10nM_24h
Lomustine 10nM perturbation in A549 cell line at 24h timepoint (Sci-Plex)
